CPC006 HCC515 24H-BRD-K10705233-40.0
Homo sapiens, Enrichr library LINCS L1000 Chem Pert

Set type: genes differentially expressed after treatment with a drug or compound
Resource: https://clue.io/

Up-regulated or higher (17):
ACO2, AK2, AMDHD2, ARHGAP25, ATN1, BHLHE40, CTAGE11P, EIF1AX, EPHA3, FAM120A, FAM234B, FGA, GAR1, KERA, PMAIP1, PROS1, TRIM13

Down-regulated or lower (54):
GUCY1A2 NRG1 IFNA14 CRK COL5A1 ACTR5 TRAM2 RPN1 TFDP1 BTD ADGRE3 ATP5MJ DAXX GPX7 ADAM5 APAF1 CD47 GABRG2 DCAKD COL4A6 AMD1 ACTB OXCT1 EGFR ATP8B4
TIMM17B CHRNA4 FXYD3 STAT5B CDKL5 SPR ARMC8 DEGS1 H2AC8 GTPBP4 COA1 FOLH1 FRAT2 GP9 CDKN2D GPATCH3 EED AKT1 ASB1 BCL6 GNB3 APPBP2 GPLD1 CDC16 AMH
APRT HROB LSR ADGRA2
